# flumetasone-2551

Organism: Homo sapiens
Source: Harmonizome dataset CMAP Signatures of Differentially Expressed Genes for Small Molecules
Set type: small molecule perturbation
Association: gene-small molecule associations by differential expression of gene following small molecule perturbation
Measurement: gene expression by microarray

Increased expression (100):
- A4GNT (alpha-1,4-N-acetylglucosaminyltransferase)
- ACP3 (acid phosphatase 3)
- ACSL1 (acyl-CoA synthetase long chain family member 1)
- ADAMDEC1 (ADAM like decysin 1)
- ADORA3 (adenosine A3 receptor)
- ADRA2C (adrenoceptor alpha 2C)
- AJAP1 (adherens junctions associated protein 1)
- ALPL (alkaline phosphatase, biomineralization associated)
- AMH (anti-Mullerian hormone)
- ANK3 (ankyrin 3)
- AREG (amphiregulin)
- ATP10A (ATPase phospholipid transporting 10A (putative))
- CACNA1G (calcium voltage-gated channel subunit alpha1 G)
- CACNA2D1 (calcium voltage-gated channel auxiliary subunit alpha2delta 1)
- CCL20 (C-C motif chemokine ligand 20)
- CD160 (CD160 molecule)
- CD163 (CD163 molecule)
- CD6 (CD6 molecule)
- CDC25C (cell division cycle 25C)
- CEP250 (centrosomal protein 250)
- CLCN4 (Cl-/H+ antiporter 4)
- CRTC1 (CREB regulated transcription coactivator 1)
- CSF2RA (colony stimulating factor 2 receptor subunit alpha)
- CYTH1 (cytohesin 1)
- DCAF13 (DDB1 and CUL4 associated factor 13)
- DCN (decorin)
- DDO (D-aspartate oxidase)
- DGKQ (diacylglycerol kinase theta)
- DNAJC28 (DnaJ heat shock protein family (Hsp40) member C28)
- DOCK1 (dedicator of cytokinesis 1)
- DTNB (dystrobrevin beta)
- DUSP1 (dual specificity phosphatase 1)
- DUSP4 (dual specificity phosphatase 4)
- DZIP3 (DAZ interacting zinc finger protein 3)
- ENPP4 (ectonucleotide pyrophosphatase/phosphodiesterase 4)
- EPS8L1 (EPS8 signaling adaptor L1)
- FCMR (Fc mu receptor)
- FGFBP1 (fibroblast growth factor binding protein 1)
- FKBP5 (FKBP prolyl isomerase 5)
- FLT3 (fms related receptor tyrosine kinase 3)
- FUT6 (fucosyltransferase 6)
- G3BP1 (G3BP stress granule assembly factor 1)
- GSN (gelsolin)
- H2BC4 (H2B clustered histone 4)
- ICOSLG (inducible T cell costimulator ligand)
- IDS (iduronate 2-sulfatase)
- IGF2-AS (IGF2 antisense RNA)
- IL18RAP (interleukin 18 receptor accessory protein)
- IL1R2 (interleukin 1 receptor type 2)
- IL27RA (interleukin 27 receptor subunit alpha)
- INSR (insulin receptor)
- IZUMO4 (IZUMO family member 4)
- KCNJ2 (potassium inwardly rectifying channel subfamily J member 2)
- KLF9 (KLF transcription factor 9)
- LAMB2 (laminin subunit beta 2)
- LARP7 (La ribonucleoprotein 7, transcriptional regulator)
- MEFV (MEFV innate immunity regulator, pyrin)
- MR1 (major histocompatibility complex, class I-related)
- MSRB2 (methionine sulfoxide reductase B2)
- NFKBIA (NFKB inhibitor alpha)
- OLAH (oleoyl-ACP hydrolase)
- OPCML (opioid binding protein/cell adhesion molecule like)
- PER1 (period circadian regulator 1)
- PHF20L1 (PHD finger protein 20 like 1)
- PKD2L1 (polycystin 2 like 1, transient receptor potential cation channel)
- PLAAT3 (phospholipase A and acyltransferase 3)
- PLSCR3 (phospholipid scramblase 3)
- PRAMEF11 (PRAME family member 11)
- PTCH2 (patched 2)
- RASAL2 (RAS protein activator like 2)
- RBFOX2 (RNA binding fox-1 homolog 2)
- RGS10 (regulator of G protein signaling 10)
- RHOB (ras homolog family member B)
- RHOH (ras homolog family member H)
- RIPOR2 (RHO family interacting cell polarization regulator 2)
- RPS4Y1 (ribosomal protein S4 Y-linked 1)
- RTCA (RNA 3'-terminal phosphate cyclase)
- SDC2 (syndecan 2)
- SERHL2 (serine hydrolase like 2)
- SH2D4A (SH2 domain containing 4A)
- SLC34A1 (solute carrier family 34 member 1)
- SLC35F6 (solute carrier family 35 member F6)
- SLC67A1-AS (SLC67A1 antisense RNA)
- SOCS1 (suppressor of cytokine signaling 1)
- SPTLC2 (serine palmitoyltransferase long chain base subunit 2)
- SSTR4 (somatostatin receptor 4)
- ST3GAL4 (ST3 beta-galactoside alpha-2,3-sialyltransferase 4)
- TG (thyroglobulin)
- THBS1 (thrombospondin 1)
- TLN2 (talin 2)
- TMOD1 (tropomodulin 1)
- TMT1A (thiol methyltransferase 1A)
- TNFRSF12A (TNF receptor superfamily member 12A)
- TRPV4 (transient receptor potential cation channel subfamily V member 4)
- TSC22D3 (TSC22 domain family member 3)
- UPP1 (uridine phosphorylase 1)
- VPS9D1 (VPS9 domain containing 1)
- ZBTB16 (zinc finger and BTB domain containing 16)
- ZC3H13 (zinc finger CCCH-type containing 13)
- ZNF440 (zinc finger protein 440)

Decreased expression (96):
- GPR85 (G protein-coupled receptor 85)
- LRP5 (LDL receptor related protein 5)
- CPSF7 (cleavage and polyadenylation specific factor 7)
- RAB13 (RAB13, member RAS oncogene family)
- FGF23 (fibroblast growth factor 23)
- USB1 (U6 snRNA biogenesis phosphodiesterase 1)
- NR1D2 (nuclear receptor subfamily 1 group D member 2)
- DHX57 (DExH-box helicase 57)
- MOCS3 (molybdenum cofactor synthesis 3)
- IL4R (interleukin 4 receptor)
- CSF1R (colony stimulating factor 1 receptor)
- FBXW7 (F-box and WD repeat domain containing 7)
- MINDY3 (MINDY lysine 48 deubiquitinase 3)
- SCD5 (stearoyl-CoA desaturase 5)
- IGKV3-20 (immunoglobulin kappa variable 3-20)
- SIDT1 (SID1 transmembrane family member 1)
- PRSS53 (serine protease 53)
- CCDC69 (coiled-coil domain containing 69)
- ADAMTS5 (ADAM metallopeptidase with thrombospondin type 1 motif 5)
- CEP97 (centrosomal protein 97)
- TSPAN13 (tetraspanin 13)
- GSDMD (gasdermin D)
- OLR1 (oxidized low density lipoprotein receptor 1)
- RUSC2 (RUN and SH3 domain containing 2)
- SLC2A6 (solute carrier family 2 member 6)
- PARG (poly(ADP-ribose) glycohydrolase)
- KCTD15 (potassium channel tetramerization domain containing 15)
- SLC15A3 (solute carrier family 15 member 3)
- CYP27B1 (cytochrome P450 family 27 subfamily B member 1)
- DDX60 (DExD/H-box helicase 60)
- PTGS2 (prostaglandin-endoperoxide synthase 2)
- LY6D (lymphocyte antigen 6 family member D)
- PIM1 (Pim-1 proto-oncogene, serine/threonine kinase)
- ECM1 (extracellular matrix protein 1)
- CDON (cell adhesion associated, oncogene regulated)
- FAM13C (family with sequence similarity 13 member C)
- TMEM242 (transmembrane protein 242)
- CD3D (CD3 delta subunit of T-cell receptor complex)
- HDHD3 (haloacid dehalogenase like hydrolase domain containing 3)
- NKX3-2 (NK3 homeobox 2)
- FCHO1 (FCH and mu domain containing endocytic adaptor 1)
- FUT8 (fucosyltransferase 8)
- FGF6 (fibroblast growth factor 6)
- UNC13B (unc-13 homolog B)
- MMP9 (matrix metallopeptidase 9)
- KIAA0753 (KIAA0753)
- KLHL21 (kelch like family member 21)
- DEF8 (differentially expressed in FDCP 8 homolog)
- GNA12 (G protein subunit alpha 12)
- KLHDC4 (kelch domain containing 4)
- F8 (coagulation factor VIII)
- KLHL36 (kelch like family member 36)
- ARAP3 (ArfGAP with RhoGAP domain, ankyrin repeat and PH domain 3)
- C5AR1 (complement C5a receptor 1)
- KCNA3 (potassium voltage-gated channel subfamily A member 3)
- CNR2 (cannabinoid receptor 2)
- CA5BP1 (carbonic anhydrase 5B pseudogene 1)
- EEF2KMT (eukaryotic elongation factor 2 lysine methyltransferase)
- TSC22D4 (TSC22 domain family member 4)
- MXD3 (MAX dimerization protein 3)
- CHAC1 (ChaC glutathione specific gamma-glutamylcyclotransferase 1)
- NCKAP1L (NCK associated protein 1 like)
- FCGR2B (Fc gamma receptor IIb)
- PDE6C (phosphodiesterase 6C)
- ZNF862 (zinc finger protein 862)
- NPFFR1 (neuropeptide FF receptor 1)
- PWAR5 (Prader Willi/Angelman region RNA 5)
- TUT1 (terminal uridylyl transferase 1, U6 snRNA-specific)
- LOXL3 (lysyl oxidase like 3)
- DSPP (dentin sialophosphoprotein)
- C8orf44 (chromosome 8 putative open reading frame 44)
- ZNF280A (zinc finger protein 280A)
- DOK3 (docking protein 3)
- SLC3A1 (solute carrier family 3 member 1)
- SKI (SKI proto-oncogene)
- FMOD (fibromodulin)
- TMEM231 (transmembrane protein 231)
- S100A12 (S100 calcium binding protein A12)
- DGCR11 (DiGeorge syndrome critical region gene 11)
- LINC00260 (long independently transcribed non-coding RNA 260)
- ITGA10 (integrin subunit alpha 10)
- MTSS2 (MTSS I-BAR domain containing 2)
- CCL2 (C-C motif chemokine ligand 2)
- INPP4B (inositol polyphosphate-4-phosphatase type II B)
- ZNF816 (zinc finger protein 816)
- ACTR8 (actin related protein 8)
- CHST2 (carbohydrate sulfotransferase 2)
- SMR3A (submaxillary gland androgen regulated protein 3A)
- TBX19 (T-box transcription factor 19)
- CRYGC (crystallin gamma C)
- CDHR2 (cadherin related family member 2)
- TNNT1 (troponin T1, slow skeletal type)
- MICA (MHC class I polypeptide-related sequence A)
- UCN (urocortin)
- UNC119 (unc-119 lipid binding chaperone)
- PRRG1 (proline rich and Gla domain 1)
